Elagolix sodium_HS-578T
Homo sapiens, Harmonizome dataset Tahoe Therapeutics Tahoe 100M Perturbation Atlas

Elagolix sodium perturbation in HS-578T cell line (Tahoe Therapeutics)

Set type: drug perturbation
Association: gene-drug perturbation associations by differential expression of gene following drug perturbation
Measurement: gene expression by RNA-seq

Increased expression (100):
IGFBP3 NDRG1 FN1 VEGFA SERPINE1 ARRDC3 FTH1 EEF2 PLEC PABPC1 HLA-C HSP90AB1 LOC112694756 NAV2 SRRM2 HSPA8 TNIP1 ZC3HAV1 TAPBP BHLHE40 FOSL1 RPL3 GRB10 HIVEP2 HILPDA
EIF4H BNIP3L DPYSL2 AP2M1 CAMTA1 SLC39A14 SLC6A6 WWTR1 RPL7 BNIP3 MIER1 RIGI UBR5 CSF1 TPM3 HNRNPDL SHB MT2A PPP1R15A IFIT2 CENPF AXL PGM3 HERPUD1 HYOU1
RACK1 PPARD TNKS FLNA KLF7 MRTFA ERO1A ACTG1 MSN PPP1R18 HMOX1 ADAM17 PLEKHA4 SDHA MYO1B KHDRBS3 CABIN1 LGALS3BP BPNT2 PRRC2A PDIA6 ID2 BBX PHC3 TNS1
ITGA3 PDIA3 SF3A1 TOP2A SCARA3 SLC7A5 GPRC5A CTNNBL1 SMAD3 RPL37A DDOST RSAD2 SMTN YWHAH MIDEAS FBXO7 AHDC1 IFIT1 SF3B1 SP3 HNRNPA1 EIF4G1 CYB5R3 RTCB ALKBH5

Decreased expression (100):
COL1A1 TIMP3 COL1A2 VIM GAPDH EXT1 HSPA5 PSD3 CDH13 TMSB10 SPARC ZBTB20 HSP90B1 IER3 DPYD ASPH FBN1 TPM4 PLOD2 FNDC3B NKAIN3 COL6A3 ADAMTS6 COL5A1 AHNAK
RRBP1 VCAN CALD1 LOX TRPS1 DCBLD2 INHBA PTK2 TGFBI LTBP1 CAVIN1 MAP1B CANX GBE1 NALF1 TMEM158 HLA-B TFPI VCL CADM1 CALU SBF2 GLIS3 SMYD3 TRIO
MARCKS MAML2 DST PDE4D SUPT3H ASAP1 TPT1 COL3A1 POSTN VPS13B CNTN5 P4HA2 MAP4 KCNMA1 JARID2 ABI3BP OSMR AGAP1 TTC3 CLIC4 SEMA5A GNAS F3 LMAN1 PAPPA
YWHAZ PRELID2 LPP SRGAP1 ERRFI1 ARHGAP35 ZEB1 ZMYND8 BNC2 MBNL1 RBMS3 LIMS1 KPNB1 NRP1 SDC2 SLC38A2 CD44 NAV1 COL6A2 ITPR1 DOCK5 TMEM263 MKLN1 CDK13 ZFPM2
